# CPC006 HCC515 6H-bms-754807-10.0

Organism: Homo sapiens
Source: Enrichr library LINCS L1000 Chem Pert
Set type: genes differentially expressed after treatment with a drug or compound
Resource: https://clue.io/

Up-regulated or higher (36):
- MNAT1 (MNAT1 component of CDK activating kinase)
- NPY (neuropeptide Y)
- TRIM13 (tripartite motif containing 13)
- GCAT (glycine C-acetyltransferase)
- ADA (adenosine deaminase)
- GOLGA1 (golgin A1)
- KIF5C (kinesin family member 5C)
- C5 (complement C5)
- CA4 (carbonic anhydrase 4)
- PPARG (peroxisome proliferator activated receptor gamma)
- HNRNPH2 (heterogeneous nuclear ribonucleoprotein H2)
- ATP2B1 (ATPase plasma membrane Ca2+ transporting 1)
- GTF2F1 (general transcription factor IIF subunit 1)
- GABBR2 (gamma-aminobutyric acid type B receptor subunit 2)
- SYNE2 (spectrin repeat containing nuclear envelope protein 2)
- CCDC22 (CCC complex scaffolding subunit CCDC22)
- CCR9 (C-C motif chemokine receptor 9)
- CLEC4A (C-type lectin domain family 4 member A)
- ATF4 (activating transcription factor 4)
- C2CD5 (C2 calcium dependent domain containing 5)
- CNKSR1 (connector enhancer of kinase suppressor of Ras 1)
- ERAP1 (endoplasmic reticulum aminopeptidase 1)
- ARHGAP33 (Rho GTPase activating protein 33)
- CALM1 (calmodulin 1)
- HSD17B11 (hydroxysteroid 17-beta dehydrogenase 11)
- HNRNPM (heterogeneous nuclear ribonucleoprotein M)
- ARL2BP (ARF like GTPase 2 binding protein)
- GAR1 (GAR1 ribonucleoprotein)
- DDR2 (discoidin domain receptor tyrosine kinase 2)
- HDAC6 (histone deacetylase 6)
- ASMT (acetylserotonin O-methyltransferase)
- APOE (apolipoprotein E)
- COL19A1 (collagen type XIX alpha 1 chain)
- CGGBP1 (CGG triplet repeat binding protein 1)
- GLP2R (glucagon like peptide 2 receptor)
- ADH5 (alcohol dehydrogenase 5 (class III), chi polypeptide)

Down-regulated or lower (45):
ALDOA, ARL1, BZW1, CACNB1, CLEC1B, CPOX, CXCR4, DPP6, EED, EIF2B2, FKBP4, FLJ11292, FOLH1, GABBR1, GJB5, GUCY1A2, GULP1, HFE, HIF1AN, HLA-DMA, HSPG2, HSPH1, IARS2, IFNA2, IFT81,
IGHM, IL13RA1, INF2, IREB2, ITGB1BP1, L1CAM, LDAH, MELK, NRIP3, OR10J1, PEX11A, PLPP1, PRR5, PSMD10, RFX5, SYNRG, TALDO1, TANC2, TSPAN4, XBP1
